Gene set: CPC006 THP1 6H-isoliquiritigenin-10.0
Species: Homo sapiens
Database: Enrichr library LINCS L1000 Chem Pert
Set type: genes differentially expressed after treatment with a drug or compound
Resource: https://clue.io/

Up-regulated or higher (60):
- DDX18 (DEAD-box helicase 18)
- HSP90B1 (heat shock protein 90 beta family member 1)
- PNLIPRP2 (pancreatic lipase related protein 2 (gene/pseudogene))
- ANAPC13 (anaphase promoting complex subunit 13)
- DKFZP434A062 (uncharacterized LOC26102)
- CCR3 (C-C motif chemokine receptor 3)
- ALDH7A1 (aldehyde dehydrogenase 7 family member A1)
- CFH (complement factor H)
- GFI1 (growth factor independent 1 transcriptional repressor)
- DTL (denticleless E3 ubiquitin protein ligase adapter)
- TMEM258 (transmembrane protein 258)
- KNL1 (kinetochore scaffold 1)
- IGHM (immunoglobulin heavy constant mu)
- GOLGA2 (golgin A2)
- LAMB4 (laminin subunit beta 4)
- CCNC (cyclin C)
- EXT1 (exostosin glycosyltransferase 1)
- PMP22 (peripheral myelin protein 22)
- NR2F6 (nuclear receptor subfamily 2 group F member 6)
- PTK2B (protein tyrosine kinase 2 beta)
- CCND2 (cyclin D2)
- AKAP9 (A-kinase anchoring protein 9)
- PMPCA (peptidase, mitochondrial processing subunit alpha)
- MELK (maternal embryonic leucine zipper kinase)
- IL16 (interleukin 16)
- GLI2 (GLI family zinc finger 2)
- LGMN (legumain)
- CD55 (CD55 molecule (Cromer blood group))
- ST3GAL6 (ST3 beta-galactoside alpha-2,3-sialyltransferase 6)
- IGHMBP2 (immunoglobulin mu DNA binding protein 2)
- SYNGR3 (synaptogyrin 3)
- MTF2 (metal response element binding transcription factor 2)
- ADCYAP1 (adenylate cyclase activating polypeptide 1)
- CNMD (chondromodulin)
- BTF3P11 (basic transcription factor 3 pseudogene 11)
- AGRN (agrin)
- ATP1B1 (ATPase Na+/K+ transporting subunit beta 1)
- BHLHE40 (basic helix-loop-helix family member e40)
- GLRB (glycine receptor beta)
- AASS (aminoadipate-semialdehyde synthase)
- AMZ2 (archaelysin family metallopeptidase 2)
- STX1A (syntaxin 1A)
- ERLIN1 (ER lipid raft associated 1)
- HSPH1 (heat shock protein family H (Hsp110) member 1)
- ANKRA2 (ankyrin repeat family A member 2)
- ITGB3 (integrin subunit beta 3)
- ZNF586 (zinc finger protein 586)
- DICER1 (dicer 1, ribonuclease III)
- ATN1 (atrophin 1)
- AMT (aminomethyltransferase)
- EHD1 (EH domain containing 1)
- TMEM231 (transmembrane protein 231)
- CACYBP (calcyclin binding protein)
- HUNK (hormonally up-regulated Neu-associated kinase)
- CLOCK (clock circadian regulator)
- EP300 (EP300 lysine acetyltransferase)
- NPBWR2 (neuropeptides B and W receptor 2)
- EPS8 (EGFR pathway substrate 8, signaling adaptor)
- RARB (retinoic acid receptor beta)
- CDHR1 (cadherin related family member 1)

Down-regulated or lower (27):
- RPA1 (replication protein A1)
- APOOL (apolipoprotein O like)
- SMYD3 (SET and MYND domain containing 3)
- B4GALT4 (beta-1,4-galactosyltransferase 4)
- ARIH1 (ariadne RBR E3 ubiquitin protein ligase 1)
- ACOX1 (acyl-CoA oxidase 1)
- DIPK2B (divergent protein kinase domain 2B)
- RBMS1 (RNA binding motif single stranded interacting protein 1)
- RREB1 (ras responsive element binding protein 1)
- CLCNKB (chloride voltage-gated channel Kb)
- GATA3 (GATA binding protein 3)
- ASIC2 (acid sensing ion channel subunit 2)
- ICA1 (islet cell autoantigen 1)
- C11orf71 (chromosome 11 open reading frame 71)
- STK10 (serine/threonine kinase 10)
- ATXN2L (ataxin 2 like)
- PKLR (pyruvate kinase L/R)
- ZNF83 (zinc finger protein 83)
- PPIL2 (peptidylprolyl isomerase like 2)
- ASAP3 (ArfGAP with SH3 domain, ankyrin repeat and PH domain 3)
- ZNF821 (zinc finger protein 821)
- ACSF2 (acyl-CoA synthetase family member 2)
- EPB41L2 (erythrocyte membrane protein band 4.1 like 2)
- SMNDC1 (survival motor neuron domain containing 1)
- PPP1R17 (protein phosphatase 1 regulatory subunit 17)
- KCNH4 (potassium voltage-gated channel subfamily H member 4)
- ADRB3 (adrenoceptor beta 3)
